Darinaparsin_NCI-H1792
Homo sapiens, Harmonizome dataset Tahoe Therapeutics Tahoe 100M Perturbation Atlas

Darinaparsin perturbation in NCI-H1792 cell line (Tahoe Therapeutics)

Set type: drug perturbation
Association: gene-drug perturbation associations by differential expression of gene following drug perturbation
Measurement: gene expression by RNA-seq

Increased expression (100):
- SMAD3 (SMAD family member 3)
- MAP4K4 (mitogen-activated protein kinase kinase kinase kinase 4)
- AKAP12 (A-kinase anchoring protein 12)
- HIVEP2 (HIVEP zinc finger 2)
- MYH9 (myosin heavy chain 9)
- FNDC3B (fibronectin type III domain containing 3B)
- SIPA1L1 (signal induced proliferation associated 1 like 1)
- PCBP2 (poly(rC) binding protein 2)
- PPFIBP1 (PPFIB scaffold protein 1)
- ELL2 (elongation factor for RNA polymerase II 2)
- GPRC5A (G protein-coupled receptor class C group 5 member A)
- CD44 (CD44 molecule (IN blood group))
- MYO10 (myosin X)
- ABTB2 (ankyrin repeat and BTB domain containing 2)
- SOD2 (superoxide dismutase 2)
- DCBLD2 (discoidin, CUB and LCCL domain containing 2)
- TGM2 (transglutaminase 2)
- HSP90AA1 (heat shock protein 90 alpha family class A member 1)
- IMMP2L (inner mitochondrial membrane peptidase subunit 2)
- HSP90AB1 (heat shock protein 90 alpha family class B member 1)
- ASPH (aspartate beta-hydroxylase)
- ECE1 (endothelin converting enzyme 1)
- ITGB1 (integrin subunit beta 1)
- HNRNPA1 (heterogeneous nuclear ribonucleoprotein A1)
- APLP2 (amyloid beta precursor like protein 2)
- HIF1A (hypoxia inducible factor 1 subunit alpha)
- SERPINE1 (serpin family E member 1)
- PDLIM5 (PDZ and LIM domain 5)
- NEDD4L (NEDD4 like E3 ubiquitin protein ligase)
- NTN4 (netrin 4)
- ABL2 (ABL proto-oncogene 2, non-receptor tyrosine kinase)
- STK38L (serine/threonine kinase 38 like)
- MBNL1 (muscleblind like splicing regulator 1)
- TFPI (tissue factor pathway inhibitor)
- NPM1 (nucleophosmin 1)
- RUNX1 (RUNX family transcription factor 1)
- ALCAM (activated leukocyte cell adhesion molecule)
- EEF2 (eukaryotic translation elongation factor 2)
- RPS2 (ribosomal protein S2)
- HSPA8 (heat shock protein family A (Hsp70) member 8)
- MSN (moesin)
- TBC1D8 (TBC1 domain family member 8)
- EPS8 (EGFR pathway substrate 8, signaling adaptor)
- GLS2 (glutaminase 2)
- TNIP1 (TNFAIP3 interacting protein 1)
- ATXN1 (ataxin 1)
- GALNT2 (polypeptide N-acetylgalactosaminyltransferase 2)
- UBR5 (ubiquitin protein ligase E3 component n-recognin 5)
- PALM2AKAP2 (PALM2 and AKAP2 fusion)
- MYC (MYC proto-oncogene, bHLH transcription factor)
- YBX3 (Y-box binding protein 3)
- ANGPTL4 (angiopoietin like 4)
- HNRNPA2B1 (heterogeneous nuclear ribonucleoprotein A2/B1)
- PLOD2 (procollagen-lysine,2-oxoglutarate 5-dioxygenase 2)
- KYNU (kynureninase)
- DYNC1H1 (dynein cytoplasmic 1 heavy chain 1)
- LAMC1 (laminin subunit gamma 1)
- SIK3 (SIK family kinase 3)
- ITGA2 (integrin subunit alpha 2)
- WWTR1 (WW domain containing transcription regulator 1)
- TOP1 (DNA topoisomerase I)
- MED13L (mediator complex subunit 13L)
- KSR1 (kinase suppressor of ras 1)
- BASP1 (brain abundant membrane attached signal protein 1)
- APP (amyloid beta precursor protein)
- ZSWIM6 (zinc finger SWIM-type containing 6)
- TRIO (trio Rho guanine nucleotide exchange factor)
- MAST4 (microtubule associated serine/threonine kinase family member 4)
- PKM (pyruvate kinase M1/2)
- NR3C1 (nuclear receptor subfamily 3 group C member 1)
- CTNND1 (catenin delta 1)
- NHS (NHS actin remodeling regulator)
- ACTR2 (actin related protein 2)
- CTNNB1 (catenin beta 1)
- MEIS1 (Meis homeobox 1)
- TBC1D5 (TBC1 domain family member 5)
- ITPR2 (inositol 1,4,5-trisphosphate receptor type 2)
- RPL3 (ribosomal protein L3)
- AHR (aryl hydrocarbon receptor)
- PRKDC (protein kinase, DNA-activated, catalytic subunit)
- NAV2 (neuron navigator 2)
- CRIM1 (cysteine rich transmembrane BMP regulator 1)
- ATP2B1 (ATPase plasma membrane Ca2+ transporting 1)
- LOXL2 (lysyl oxidase like 2)
- TXNRD1 (thioredoxin reductase 1)
- BIRC3 (baculoviral IAP repeat containing 3)
- EEF1A1 (eukaryotic translation elongation factor 1 alpha 1)
- ARHGAP26 (Rho GTPase activating protein 26)
- DNAJC5 (DnaJ heat shock protein family (Hsp40) member C5)
- PABPC1 (poly(A) binding protein cytoplasmic 1)
- MT2A (metallothionein 2A)
- PLEC (plectin)
- SPRED1 (sprouty related EVH1 domain containing 1)
- DOCK4 (dedicator of cytokinesis 4)
- HELZ (helicase with zinc finger)
- PPP1R15A (protein phosphatase 1 regulatory subunit 15A)
- PDK3 (pyruvate dehydrogenase kinase 3)
- SET (SET nuclear proto-oncogene)
- HSPD1 (heat shock protein family D (Hsp60) member 1)
- PMEPA1 (prostate transmembrane protein, androgen induced 1)

Decreased expression (100):
- IGFBP3 (insulin like growth factor binding protein 3)
- TMSB10 (thymosin beta 10)
- CXCL8 (C-X-C motif chemokine ligand 8)
- VIM (vimentin)
- CDH13 (cadherin 13)
- ITPR1 (inositol 1,4,5-trisphosphate receptor type 1)
- GAPDH (glyceraldehyde-3-phosphate dehydrogenase)
- PDE4D (phosphodiesterase 4D)
- LOX (lysyl oxidase)
- RABGEF1 (RAB guanine nucleotide exchange factor 1)
- STC1 (stanniocalcin 1)
- ZMYND8 (zinc finger MYND-type containing 8)
- PSD3 (pleckstrin and Sec7 domain containing 3)
- MEF2A (myocyte enhancer factor 2A)
- RAB1A (RAB1A, member RAS oncogene family)
- OSMR (oncostatin M receptor)
- FN1 (fibronectin 1)
- MTSS1 (MTSS I-BAR domain containing 1)
- DPYD (dihydropyrimidine dehydrogenase)
- P4HB (prolyl 4-hydroxylase subunit beta)
- TFPI2 (tissue factor pathway inhibitor 2)
- SERPINE2 (serpin family E member 2)
- PTGS2 (prostaglandin-endoperoxide synthase 2)
- FAM20C (FAM20C golgi associated secretory pathway kinase)
- APBB2 (amyloid beta precursor protein binding family B member 2)
- CYP1B1 (cytochrome P450 family 1 subfamily B member 1)
- BTG1 (BTG anti-proliferation factor 1)
- HSPA5 (heat shock protein family A (Hsp70) member 5)
- S100A6 (S100 calcium binding protein A6)
- SCD (stearoyl-CoA desaturase)
- RPL35A (ribosomal protein L35a)
- ABCA1 (ATP binding cassette subfamily A member 1)
- CAMK1D (calcium/calmodulin dependent protein kinase ID)
- MRPS6 (mitochondrial ribosomal protein S6)
- RAI14 (retinoic acid induced 14)
- TMEM165 (transmembrane protein 165)
- TTC3 (tetratricopeptide repeat domain 3)
- WSB1 (WD repeat and SOCS box containing 1)
- HM13 (histocompatibility minor 13)
- EIF1 (eukaryotic translation initiation factor 1)
- NRG1 (neuregulin 1)
- TPT1 (tumor protein, translationally-controlled 1)
- LMAN1 (lectin, mannose binding 1)
- SEC31A (SEC31 homolog A, COPII component)
- PTMA (prothymosin alpha)
- IER3 (immediate early response 3)
- GFPT1 (glutamine--fructose-6-phosphate transaminase 1)
- CSGALNACT1 (chondroitin sulfate N-acetylgalactosaminyltransferase 1)
- GOLGA4 (golgin A4)
- SUPT3H (SPT3 homolog, SAGA and STAGA complex component)
- DENND4A (DENN domain containing 4A)
- HLA-B (major histocompatibility complex, class I, B)
- GCC2 (GRIP and coiled-coil domain containing 2)
- RBMS3 (RNA binding motif single stranded interacting protein 3)
- PYGL (glycogen phosphorylase L)
- ABCA6 (ATP binding cassette subfamily A member 6)
- PTPN12 (protein tyrosine phosphatase non-receptor type 12)
- RPLP1 (ribosomal protein lateral stalk subunit P1)
- MSRB3 (methionine sulfoxide reductase B3)
- CALU (calumenin)
- TMEM263 (transmembrane protein 263)
- IL1B (interleukin 1 beta)
- ENOSF1 (enolase superfamily member 1)
- RALA (RAS like proto-oncogene A)
- RASSF8 (Ras association domain family member 8)
- ASH1L (ASH1 like histone lysine methyltransferase)
- CD55 (CD55 molecule (Cromer blood group))
- DLG1 (discs large MAGUK scaffold protein 1)
- ADAMTS6 (ADAM metallopeptidase with thrombospondin type 1 motif 6)
- OXR1 (oxidation resistance 1)
- GNB1 (G protein subunit beta 1)
- PRRX1 (paired related homeobox 1)
- RUNX2 (RUNX family transcription factor 2)
- KCNMA1 (potassium calcium-activated channel subfamily M alpha 1)
- LRRFIP1 (LRR binding FLII interacting protein 1)
- CLMP (CXADR like cell adhesion molecule)
- DNER (delta/notch like EGF repeat containing)
- TAS2R14 (taste 2 receptor member 14)
- FTL (ferritin light chain)
- EHBP1 (EH domain binding protein 1)
- AOPEP (aminopeptidase O (putative))
- PTGIS (prostaglandin I2 synthase)
- SNX9 (sorting nexin 9)
- FTH1 (ferritin heavy chain 1)
- RPL34 (ribosomal protein L34)
- LRBA (LPS responsive beige-like anchor protein)
- CUX1 (cut like homeobox 1)
- MAML3 (mastermind like transcriptional coactivator 3)
- NLRP1 (NLR family pyrin domain containing 1)
- ETV6 (ETS variant transcription factor 6)
- DIAPH2 (diaphanous related formin 2)
- MINDY2 (MINDY lysine 48 deubiquitinase 2)
- MON2 (MON2 regulator of endosome-to-Golgi trafficking)
- SLC5A3 (solute carrier family 5 member 3)
- ANK3 (ankyrin 3)
- BCAT1 (branched chain amino acid transaminase 1)
- NGLY1 (N-glycanase 1)
- ZNF804A (zinc finger protein 804A)
- ARF4 (ARF GTPase 4)
- CDK14 (cyclin dependent kinase 14)
